Organism: Homo sapiens
Source: Enrichr library LINCS L1000 Chem Pert
Set type: genes differentially expressed after treatment with a drug or compound
Resource: https://clue.io/

Up-regulated or higher (40):
ANK1, GTF2E2, ERG, EIF3A, NR0B1, CRADD, CGGBP1, APOE, FRS2, GHR, IFT122, ATP6V0A1, NR0B2, ADCY2, MAPRE3, ARTN, CD4, CD320, IGF1R, CASC3, ADH5, RNH1, ALDH3A2, GADD45B, BHMT2,
FLJ42627, APOB, RMC1, ADM, C19orf53, HAVCR1, CRY2, AASS, PTK2B, CEP76, DNAJB5, AGFG2, DBP, IL6ST, AQP4

Down-regulated or lower (33):
- DR1 (down-regulator of transcription 1)
- ITGB6 (integrin subunit beta 6)
- L1CAM (L1 cell adhesion molecule)
- NR2E3 (nuclear receptor subfamily 2 group E member 3)
- MPP3 (MAGUK p55 scaffold protein 3)
- ITGB5 (integrin subunit beta 5)
- APMAP (adipocyte plasma membrane associated protein)
- PTPRF (protein tyrosine phosphatase receptor type F)
- LHCGR (luteinizing hormone/choriogonadotropin receptor)
- MYO1F (myosin IF)
- IL22RA1 (interleukin 22 receptor subunit alpha 1)
- PDE4DIP (phosphodiesterase 4D interacting protein)
- NAV2 (neuron navigator 2)
- BMP15 (bone morphogenetic protein 15)
- ARID5B (AT-rich interaction domain 5B)
- ASB9 (ankyrin repeat and SOCS box containing 9)
- CDC14A (cell division cycle 14A)
- CDC14B (cell division cycle 14B)
- DHRS7 (dehydrogenase/reductase 7)
- RGS2 (regulator of G protein signaling 2)
- PVR (PVR cell adhesion molecule)
- SH3BP5 (SH3 domain binding protein 5)
- ENPP1 (ectonucleotide pyrophosphatase/phosphodiesterase 1)
- PTPN1 (protein tyrosine phosphatase non-receptor type 1)
- PVALB (parvalbumin)
- BORA (BORA aurora kinase A activator)
- L1TD1 (LINE1 type transposase domain containing 1)
- HAX1 (HCLS1 associated protein X-1)
- PMEPA1 (prostate transmembrane protein, androgen induced 1)
- XBP1 (X-box binding protein 1)
- NRP1 (neuropilin 1)
- HLA-DRA (major histocompatibility complex, class II, DR alpha)
- TCF12 (transcription factor 12)

Gene list: CPC006 HA1E 24H-(e)-capsaicin-160.0
